PHLDB2
Homo sapiens, Harmonizome dataset LINCS L1000 CMAP CRISPR Knockout Consensus Signatures

pleckstrin homology-like domain, family B, member 2.  (NCBI Entrez Gene Database, 90102)

Link: https://ncbi.nlm.nih.gov/gene/90102
Set type: gene perturbation
Association: gene-gene associations by differential expression of gene A following perturbation of gene B
Measurement: gene expression by L1000 assay

Increased expression (250):
AQP3, EPHB2, PDZK1IP1, LCN2, KLK10, IFI6, MX1, IFITM1, IFIT1, LAMP3, HMGCS1, KLK11, IFI44L, IL7R, PPBP, CFI, KLK6, RSAD2, CEACAM5, IGFBP5, ISG15, AQP1, HERC6, MX2, CNTN1,
KYNU, FOLR1, CD93, IFIT3, AKR1C2, SORD, FAXDC2, LEF1, GPRC5A, TGFBI, IFI27, CHP1, GREB1, CEACAM6, TAL1, CLPX, SELENBP1, BAMBI, SAT1, OAS3, ATF3, NIBAN1, ALAS2, PALMD, EIF5A,
LXN, XIC, ZFP36L1, IFI44, PI3, SLC6A14, CTSH, SLC4A1, SAMD9, RAD23B, KLF10, LTBP1, A2M, ROBO1, MMP7, ATP2B4, CPA3, OAS2, VAMP8, NELL1, UBE2E1, SERPINA3, EGR1, FOXF1, TGM2,
IVNS1ABP, IL1RN, ASS1, SERPINF1, DDX60, WNK1, FOSB, DDX11, SMC1A, STOM, DPEP1, PCSK1, PF4, SQLE, DHRS9, BTG2, AHSP, KLF1, DEFB4A, MAP3K5, LPCAT1, CLTB, CASP1, TNFSF10, MARCHF6,
SFTPC, CYP1A1, AKR1C1, RNF43, IARS2, KCNJ15, XPO7, TNFRSF21, SERPINB4, ZNF217, MSMO1, SERPINB3, DEFA6, DUSP5, SVIL, APOL6, RGCC, MRTFB, JCHAIN, KLK13, ID4, ANGPT1, LRP8, TAF15, SATB2,
CLCN3, SPRR3, OASL, IFI30, BCAT2, MREG, WFDC1, FYB1, H2AC6, TMEM158, CYP1B1, IGFBP2, RCBTB2, JUND, PIP5K1B, TXN, ANKS1B, RNASE1, FBXW2, JAG2, MUC1, NPTX1, XAF1, CD74, AOC1,
FCGBP, HERC5, HLA-B, LBH, CHMP4A, TRPS1, CTSB, NDFIP1, ARHGEF3, IVL, S100A9, CASP10, MAP7, TXNIP, KLK8, CYP51A1, TNC, NELL2, GLUL, THBS1, UBB, SPINK2, RIGI, HBQ1, GSE1,
MKRN1, NBR1, CXCL11, RANBP2, TFF3, LAMC1, COL15A1, DUOX2, CAMK2N1, NR4A1, MALL, PLA2G2A, RAI14, MPP1, GIMAP4, NEO1, CELSR2, SSBP3, KLK12, AHNAK2, PCP4, MVP, KLK7, DMBT1, BTG1,
TM4SF1, EPB42, EPCAM, C3, JUNB, EIF2S3, TCAF1, SLC1A4, MMD, PDZRN3, GAPVD1, EHBP1, OAS1, ECPAS, KDM5A, CEACAM1, ELF3, GPX2, CDCA4, AGRN, FOXF2, SIK1, STRA6, GMPR, PRKAR1A,
PCK2, HBD, PTEN, MAST4, IFIH1, APOBEC3B, KANK1, UBE2L6, TSPAN13, MAP4K4, CLIC3, TM7SF2, RGS10, TYROBP, TCTN2, TBX2, HBZ, TMEM164, CIT, ADM, TMEM14B, MEIS1, VIL1, USP18, CHST2

Decreased expression (249):
SLC38A1, PXDN, OXA1L, DHRS2, PCNA, SNRPB, THBS2, KRT7, KRT14, TMEM45A, AZGP1, MKKS, RFC5, PMM2, ARHGAP29, PAN2, SULT1C2, TMSB15A, SGCE, ASPN, NOP56, MYBPC1, MFAP5, GAS1, TRIB3,
COL11A1, BGN, TSPYL5, PLAAT3, PIP, DNAJA3, PUF60, IDH3B, MNAT1, GOLGA8A, ELANE, CEP15, KRT8, MMP2, H2AX, KRT18, KCNK1, GNA11, STK10, NAP1L3, RELB, SRSF6, PSD3, APEX1, FADD,
PDE4DIP, IQGAP2, KRT17, METTL17, IKZF1, IRAK3, ABHD17A, POLR2I, ADGRG2, MFAP2, ARMCX6, CDC20, RPS4Y1, SCGB2A2, GPX4, CA2, ITM2A, THAP11, EEF1D, WASF1, PDE10A, PLPP2, HYOU1, ACD, MAGED1,
CILP, MAGEA3, HAUS7, CLEC11A, APOC1, NAT1, PPFIA1, RGS13, CCNB1IP1, SDR39U1, HOXC6, OCRL, TAGLN, KLHL41, SAP30, ALDH1A1, SMCO4, ZBTB16, MN1, TNFAIP6, FGFR1, FEZ1, TCEAL9, PROCR, XPNPEP1,
LACTB2, TIMM13, OSBPL1A, POSTN, GMPR2, ACAT2, COL6A2, TSPAN8, FBN2, TLCD3A, PRKD3, VCAM1, GTF3A, DOCK4, APMAP, LOXL2, PILRB, MAEA, POGLUT2, ZNF91, SNRPA, EFHD1, TMEM230, PIK3CD, TCEAL2,
CGRRF1, PDZK1, VPS72, VPS16, MCM5, MAP3K3, ANO1, NNMT, ARMCX1, LTF, QPCT, NHERF1, PFN2, PLEKHM1, ZFPM2, CYFIP2, MACIR, CRP, JMJD6, PDGFRL, TCF4, PDLIM5, MICAL1, ZNF423, CD200,
RFC4, ANKRD10, TFF2, SHB, COL6A1, CCL18, ADAT1, ACTA1, SERPINB5, TTLL7, PIN1, INSR, PLK2, CYB5R2, CAMP, VPS51, GABRP, F2RL1, PEG10, SLC25A6, LMNB2, EIF3G, GSDMD, TMEM135, ATG4B,
GRAMD2B, GPRC5B, DDIT3, PNMA2, PRTN3, DSE, LTBP4, ARNT2, DZIP1, BMP4, ITPA, OMG, SNAI2, ZNF232, SDC4, SALL2, SEMA6A, ADCY2, MEG3, SLC31A2, ZNF22, CCNC, ADGRL2, NDUFS7, CALML5,
TMEM176B, CPNE1, FXYD6, SAXO6, TCP1, NAP1L2, CCN3, CD40, HHEX, SOX10, PHB2, POLDIP2, DDX39A, GPX7, ORC1, AURKB, PTGIS, FUT9, MBL2, BAD, ETNPPL, NSFL1C, TMT1A, PPIE, C17orf75,
PSMB4, PWWP3A, JAG1, RYR1, SFSWAP, USP11, FMO3, TBC1D16, KIAA0930, FBN1, ZNF589, PLP1, KAZN, TAF1D, CLGN, INHBA, LAMA2, PMP22, FBLN5, RPIA, MYO5C, NDRG2, BEX1, IGF2BP3
